Organism: Homo sapiens
Source: Enrichr library Gene Perturbations from GEO
Set type: genes differentially expressed after knockdown, knockout, mutation or overexpression of the named gene
Resource: http://www.ncbi.nlm.nih.gov/geo/

Up-regulated or higher (252):
ABI3 ADD3 ADNP AFTPH AHDC1 AIRIM ALCAM ALKBH4 AP1B1 AP1G2 AP1M1 APBA3 ARHGDIA ARPP19 ATG2A ATOSA ATP2B1 ATP5MC1 ATP6AP1 AZIN1 BAG4 BAIAP2 BATF2 BCAR1 BCDIN3D
BCL2L13 BICD2 BIRC6 BRD2 BTK C12orf76 CAAP1 CAT CCDC106 CCL5 CCM2 CCR7 CD48 CDH16 CHFR CHORDC1 CISD3 CMPK1 CPOX CREBL2 CRYBG1 CSK CSTF2T CTSC CXCL10
CXCL9 CXCR5 CYTH1 DCPS DCTN1 DDN DDO DDX60 DEXI DHRS13 DNAJC10 DOHH DSCAM DUSP1 DUSP11 DUSP2 ECT2 EDRF1 EEF2KMT EFR3A EHD1 ELP5 EPB41L3 ERCC1 ERH
ETS1 FABP4 FAM149B1 FAM50A FDPS FGD2 FGFBP2 FLOT2 FNDC3A FOS G6PD GABARAPL2 GBP1 GCC1 GFUS GPC2 GPR15 GPRC5C GSDMA GSDMD GSTK1 GTF3C1 GTPBP8 H2AC6 H2BC12
H2BC5 H4C8 HAUS1 HIF1A HMGCL ID2 IFI27 IFI6 IFIT2 IFITM3 IFNG IL17RB IMPA1 INPP5E IRAK4 IRF1 IRF3 ISG15 IZUMO4 JMJD8 KANSL1 KAT6A LAG3 LDAF1 LYPLA2
MAP7D1 MARCKSL1 MBLAC1 MCL1 MGRN1 MIF4GD MIR450A1 MKNK2 MOXD1 MRPL38 MT1X MTPN MX2 MYO6 N4BP2L1 NAPRT NCF4 NDST2 NDUFAB1 NDUFB10 NDUFB9 NEXN NFKB1 NISCH NMI
NQO1 NR4A2 NUP54 PARP10 PDIA4 PEG10 PHYH PI4KA PIK3R3 PITPNM1 PLEKHO2 PNPLA2 POLR2A POLR3GL PPIC PREX1 PTMS PTPN12 PURB RAB29 RAD23A RAP1GDS1 RASAL3 RASGRP1 RAVER1
REC8 RGS2 RHEBL1 RIMS2 RND3 RPL41 RTRAF SACS SAFB2 SAMD8 SCAND1 SEC24D SELENOW SF3B3 SF3B6 SIRT2 SKAP2 SLC25A10 SLC25A22 SLC33A2 SLC35A4 SLC44A2 SLFN5 SMIM3 SNHG11
SNTB1 SPI1 SRRM2 SS18 ST3GAL1 STAT2 STXBP2 SUCLG2 SUPT7L TBC1D9 TBK1 TCP1 TERF2 TFEB TLCD1 TM2D1 TM2D3 TMEM175 TMEM179B TOR3A TPRKB TRABD2A TRAPPC11 TRAPPC14 TRMT1L
TRNP1 TSC22D4 TSLIG3A TUBA4A TUBB4B TUBGCP5 TUG1 TUSC2 TXNDC9 UBE2D4 UBL7 UBQLN2 USF2 VAMP2 VPS11 WARS1 WBP2 WDFY1 WDR5 YIPF3 YWHAG YY1 ZBED5 ZCWPW1 ZNF324B
ZNF689 ZNF75D

Down-regulated or lower (348):
A4GALT, ABCA6, ABTB2, ACTMAP, ADAM19, ADCK2, ADM, ADORA2B, AGO2, AKAP19, AKAP7, AKR1B1, ALDH2, ALDOA, ALG14, ANGPTL6, ANKLE2, ANKRD22, ANKRD37, ANO3, APOBEC3H, ARF2P, ARHGAP33, ARMH3, ASF1A,
ATAD2B, ATP1B1, AVPR2, B3GNT2, BAIAP2L1, BEND4, BHLHE40, BTG2, BZW2, C12orf57, C1orf174, CABLES1, CAMLG, CAMP, CBFB, CCL17, CCNC, CCNI2, CCR10, CD151, CD1C, CD1D, CDT1, CEACAM1, CENPL,
CENPV, CERCAM, CERT1, CETP, CFAP119, CFAP20, CFDP1, CHCHD6, CHRNB1, CIITA, CLIC6, CMBL, CMSS1, CMTM7, COL5A1, COMTD1, COX7A2L, CRADD, CRTAP, CSNK2A2, CTDSPL, CWC25, CWF19L1, CXCL8, CXCR3,
CXCR4, CYB5R2, DANCR, DDIT4, DHX32, DNAJB9, DPCD, E2F2, EDN1, EEF1A1, EEF1D, EFNA4, EGLN1, EIF1, ELOF1, ENO2, ERGIC3, ETV5, EVA1B, EXTL2, FAM168B, FCMR, FHL3, FOSL1, GALM,
GAMT, GATM, GBGT1, GCA, GCHFR, GDF15, GINS2, GLDC, GLYCTK, GPER1, GPI, GPX7, GSDME, GSTZ1, GUSB, GZMH, HCG4, HES4, HEY1, HILPDA, HLA-DOB, HLA-DPB1, HLA-DPB2, HNRNPA3, HNRNPH1,
HOOK1, HPCAL1, IFNGR2, IL23R, IL32, INHBE, INSIG2, ITGA4, ITPR2, KCTD21, KLF10, KLHL28, KLHL8, KLK1, KRT10-AS1, LAMTOR4, LAPTM4B, LBR, LGMN, LIMA1, LLGL1, LONP1, LSM4, LTA, LTA4H,
LTB, LY86, LYLDT1, LYRM4, MAPK14, MAPK6, MED13, MEIS1, MESP1, MIMS1, MIR1228, MIR129-2, MIXL1, MND1, MOB1B, MOB3A, MOCS1, MORF4L2, MRPL47, MSRB1, MT1E, MT1F, MYADM, MYLIP, MYOM2,
MZB1, NAPSB, NDRG1, NEMP1, NENF, NIBAN1, NINJ2, NKG7, NLRP7, NME4, NOP53, NRAS, NSG1, NTAQ1, OAZ2, ODAD3, ODC1, OSTCP2, P2RY11, P4HA2, PALLD, PDE4D, PEX11A, PFKFB4, PGM1,
PIGR, PIK3CD, PIK3R6, PIP4K2B, PLA1A, PLEKHH3, PLIN5, PLK4, PLOD2, PLXNB2, PMF1, POFUT4, PRKAB1, PRNP, PSAT1, PSMB5, PSMC3IP, PSMD8, PTAFR, QPRT, RAB3IP, RABGGTB, RABL3, RAD51D, RAD54B,
RBM12, RCC1, RGCC, RGS16, RIMKLA, RIMS3, RNMT, RPL13, RPL13A, RPL13AP6, RPL14, RPL15, RPL22, RPL23A, RPL29, RPL34, RPLP0, RPRD1A, RPS23, RPS24, RPS26, RRAGD, RTTN, S100A9, SAPCD2,
SCD, SDC1, SEC11A, SELENOM, SEM1, SERINC2, SERPINB10, SERPINE2, SESN2, SGK1, SHLD1, SIT1, SKP2, SLC15A3, SLC16A3, SLC25A19, SLC25A36, SLC26A6, SLC2A1, SLC2A5, SLC2A8, SLC39A9, SLC8A3, SMC2, SNHG1,
SNHG32, SNHG6, SNHG7, SNORA12, SNORA28, SNORA73B, SNORD13, SORL1, SPINT2, SPR, SRFBP1, SRI, ST3GAL3, ST7, STAG1, STC2, STRADB, STXBP6, SUPV3L1, TAF1, TAF15, TBC1D22A, TBXAS1, TEKT1, TENT5A,
TESC, TGFBR3, THBS3, TLCD3A, TLR10, TMEM119, TMEM200A, TMEM207, TMEM45A, TMEM91, TMSB15B, TOMM20, TPRG1, TRMT5, TXN2, TYMS, UBA52, UBE2G1, UCHL1, UFC1, UGCG, UHMK1, UNC13C, UPB1, UPRT,
USF1, VLDLR, VPREB3, VPS51, WDR76, WNT10A, WNT5B, XRCC6, YWHAZ, ZBTB21, ZDHHC13, ZFP36L2, ZFX, ZNF143, ZNF148, ZNF296, ZNF32, ZNF395, ZNF451, ZNF581, ZNF691, ZNF75A, ZW10

Set: TAF1 KD human GSE50588 sample 2790
Study: GSE50588
